Organism: Homo sapiens
Source: CM4AI KOLF21J CRISPRi Gene Perturbation Atlas, Harmonizome

Up-regulated genes (240):
ACP4, ADAM18, ADAM29, ADGRA1, AGT, ALAS2, ALB, ANGPTL3, ANK1, ANKRD34A, ANKRD44, ANKRD45, ANKUB1, APOA1, AREG, ARSI, ASAP1, ASB15, ASCL3, ASPA, BHLHE40, BTC, C11orf42, C11orf91, C1orf146,
C22orf42, C3orf80, CALHM2, CAMK1G, CAMK2A, CASQ1, CCDC6, CD274, CD5, CD96, CDH22, CDH5, CDHR5, CEBPE, CELF3, CFAP141, CHM, CHRNG, CHST5, CLEC2A, COBLL1, COL20A1, CPA2, CPO, CSDC2,
CSPG4, CTSF, CYP17A1, DDO, DDTL, DEFB109B, DEFB4A, DEGS2, DGCR6, DHH, DHRS9, DMRTB1, DNAAF1, DND1, DRC7, ECE1, EFHB, ENDOU, ENTPD3, ERAP2, FAIM2, FAM209A, FAM228A, FBP2, FGF20,
FGF21, FIMP1, FOXG1, GABRA6, GATA2, GFRA3, GHSR, GNAL, GNG7, GPBAR1, GPR132, GPR22, GPRC5D, GRAP, GREM1, GRIN2B, GSTA3, H3C14, HGD, HJV, HK3, HLA-DQB2, HMX1, HOMER1, HTR3E,
HTR6, HUNK, ICAM5, IGIP, IL2RG, IRX1, ITGBL1, KASH5, KCNE1, KIR3DL1, KLF1, KLF17, KLK11, KLRF2, KRT12, LDLRAP1, LEP, LRG1, LRRC63, LRRD1, LRRK2, LTBP2, LY6K, MCM3, MDFIC2,
MEIG1, METTL21C, MGAT4D, MLKL, MORN5, MRTFB, MUC22, MYH13, MYH15, MYZAP, NDRG3, NEUROD4, NIBAN2, NIP7, NLRP1, NMBR, NODAL, NOG, NOTUM, NOXRED1, NPB, NPFF, NPFFR2, NPIPB8, NPNT,
OLAH, OR2A1, OR2B11, OR51A7, OR52E4, OR52E5, OVOL1, OXCT2, P2RX2, P2RX7, PAX3, PCDH8, PCDHA1, PCDHA13, PCDHGA7, PCDHGB2, PDE4B, PDILT, PDZRN4, PGR, PITX2, PLA2G2A, PNLDC1, PPP1R3G, PRDM1,
PRPH2, PRSS21, PTGER2, QNG1, QRFP, RAB41, RAB4A, RAB6C, RAG1, RAP2B, RETREG2, RGPD3, RHCG, RNF222, RPA4, RSPH10B, RUNX3, S100A1, S100A14, S100B, SCGB2A1, SESN3, SFT2D3, SHISA3, SIM1,
SLC17A8, SLC26A9, SLC2A5, SLC30A4, SLC6A3, SLITRK5, SMG1, SMIM5, SOX1, SPACA5B, SPATA3, SPINK13, SPINT3, SULT2A1, TAF13, TAS2R40, TEX101, TEX19, THEM5, THEMIS, TLR4, TMCO5A, TMEM255A, TMPRSS2, TNFRSF13B,
TP63, TPH1, TRIM61, TSHB, TWIST1, TYR, USP36, VCX3A, VPS8, XNDC1N, YPEL5, ZBTB44, ZDHHC15, ZMYND10, ZP2

Silenced gene: EPB41L4B
